Gene list: 7d CSP
Species: Rattus norvegicus
Database: Enrichr library TG GATES 2020
Set type: genes differentially expressed in rat or human cells and tissues after a compound
Resource: https://toxico.nibiohn.go.jp/english/

Genes (312):
Pde4b, Jam3, Slc25a48, Thyn1, Lrrc8d, Cdc50b, Eeig2, Spring1, E2f2, Golm1, Klf3, IGHM, Lims2, Abcc4, Ezr, Rasd1, Alox15, Wee1, Abcc9, Atp8a1, Bmf, Fcna, Osbpl11, Tnfsf13, Tacc3,
Cdk1, Ccng1, Tasor, Tmem51, Wwox, Cdc25b, Srcap, Acsm2, GM13377, Cdkn1a, Slco1a6, Tcf19, LOC501038, Acer2, Clec14a, Mgat2, Spag9, Trib3, Tsku, Ccnd1, Cdh17, Cdca8, Tmem11, Ccnb2, Rapgef4,
Aspm, Xrn1, Wasl, Nuf2, Foxo3, Slc4a1, Mphosph10, Plin3, Zfp639, Irf1, Arhgap24, Skil, Slc19a2, Chmp4c, Bpgm, Lpin2, Cyp2j4, Rrs1, PRSS43, Aqp7, Corin, Cdkn3, Rsad2, Nrg1, Arl4d,
Foxh1, Lmnb1, Mcm6, Kif20a, Cyp17a1, Arhgef26, Nos1ap, Cenpk, Lurap1l, Gnl3, Bcl3, Enc1, Wsb1, Pik3c2g, Eif2ak3, Kank1, Hspa4l, Anxa1, Rnf125, Anxa2, Rbp1, Lox, Rfc4, Slc13a4, Dimt1,
Lgals1, Crip1, Kif20b, Cry1, Eeig1, Mki67, Lrif1, LOC102546432, Edem1, Lum, Slc17a3, Pltp, Lyz2, Paqr7, Hbb-b1, Cimap1b, Cmya5, Top2a, Lpin1, Pbk, Zfp618, Scarb1, Aldh1a1, Pdgfc, Slc29a1,
Kif22, Map3k20, Tle1, Kcnk5, Fam149a, Mxi1, Epha4, Cul2, Plk2, Med7, Sall1, Slc25a25, Usp18, Hes1, Prtg, LOC102549203, Tubb5, Colgalt1, Rrp8, Ect2, Pttg1, Zfp292, Dyrk2, Trmt61a, Ska1,
Cfd, Dbr1, Smc2, Tp53inp1, Plk1, Hmmr, Ttk, Scd, Nr1d2, Per2, Rad51b, Axl, Nrcam, Col1a2, Prkcb, Bub1, Yeats4, Glcci1, Apbb1ip, METTL7A1, Nceh1, Igf2bp3, Cdkn2c, Slc6a4, Pclaf,
Dab1, Csrp2, Stard13, Zfp68, Serpina7, Pilra, Nat8, Zfp830, Dnajb9, Ncapd2, Csrp1, Marveld1, Simc1, Ccl6, Kin, Fabp5, Cxcl13, Herpud1, Glyatl2, Afp, LOC102550824, Mest, Fam204a, Stx2, LOC102554026,
Ugt2b34l1, Fhit, Irs3, Shcbp1, Cdkn2d, Vxn, Rreb1, Aurkb, Scrn1, Proser2, Prkra, Prc1, Cyria, Spc25, Gpr68, Rab20, Tmem144, Nusap1, Slc26a8, Tsc22d1, Filip1l, Sgk1, WDR20RT, Spc24, Icam1,
Usp1, Tk1, Tusc3, Clybl, Rbm47, Tmem39a, Klf10, Aldh1b1, Pkdcc, Nr1d1, Depdc1, Mdm2, Mgll, Zfp354a, Pla2g4a, Rgs16, Arhgap11a, Siva1, Klf9, Ccnb1, Eif1a, Ablim3, Il6r, Mnd1, Cdc20,
Ttc28, Ptpdc1, Lysmd2, Onecut1, Retreg1, Msln, Cdc42ep4, Eef1akmt2, Trim24, Cacna1f, Phospho1, Rb1, Ccnl2, Nol8, Resp18, Bst2, Ip6k2, Nampt, Ap1s2, Stac3, Cmpk2, Aen, Alas2, Ddit4, Nhej1,
Tnfaip2, RT1-CE5, Cfap20, Mybl1, Nutf2, Aurka, Cdca3, Adra2b, Rasgef1b, Brix1, Homer1, Riox1, Slc38a2, Trim59, Arl6ip1, Iqcc, Zfp800, Mylip, Racgap1, Slc22a8, Vwa8, Plpp6, Mpzl2, Tmem47, Slc25a23,
Psma7, Wfdc21, Pelo, R3hdm2, Ube2c, Tmcc3, Mad2l1, Arhgef3, Fkbp5, Sh3bp5, Csf1r, Cry2
